# PALD1

Organism: Homo sapiens
Source: CM4AI KOLF21J CRISPRi Gene Perturbation Atlas, Harmonizome

Up-regulated genes (213):
ABCA2 ADAM9 ADRB1 ALPG AMER3 AMPD1 ANGPTL7 ANGPTL8 ANXA10 AOC1 APOL3 AQP8 ARAP3 ARHGAP44 ASB4 ATL2 B4GALNT1 BHLHA9 BNIP3 BOLA1 BPIFB4 BSND BTBD16 C12orf43 C3AR1
C3orf70 C8orf74 C9orf152 CABP2 CADM2 CAMK2A CAPSL CASQ2 CCDC27 CCL1 CCR10 CEBPE CENPM CFAP107 CFAP61 CHCT1 CHKB CIMIP4 CLDN34 CLEC1A CLN8 COL19A1 COQ9 COXFA4L3 CPLX4
CUTA DCAF12L2 DCT DEFB107B DEFB134 DLX3 DMRTB1 DNAJC22 DNMT3L ERAP2 ERI3 EXOC3L1 FAM194C FAM237A FGF14 FITM1 FOXL1 FREY1 GCSAM GHRH GHSR GJA1 GNA14 GOLGA6D GPAT2
GPR12 GPR150 GRAPL H3-7 H3C13 H4C14 HBA2 HCRT HDX HLA-DQA1 HLA-DRB5 HOXD3 HPGD IDH3A IL12A IL36G IL5 IL9R KIAA1755 KLF1 KRT81 LAMP3 LAMP5 LMNTD1 LPA
MAGEA2 METAP1D MGP MLC1 MME MS4A10 MUC2 MYEOV MYOT NCEH1 NCF1 NHLRC1 NIPAL4 NKAPL NPB NPIPB9 NPR3 NTSR2 NUGGC OR1C1 OR2B11 OR51M1 OR52N4 OSER1 OTOP2
OTUD6A P2RX1 P2RX2 P2RY6 PAX9 PBOV1 PCDH7 PCDHGB1 PCDHGB2 PCDHGB5 PCMTD2 PDE1B PEX39 PGAM1 PICALM PKD2L1 PLA2G2D PNLIPRP2 PNMA8A PNMT PNPLA1 POF1B PRPS1 PRSS33 PRTFDC1
RAB29 RDH8 RGS21 RIN3 RNASE6 RRAGA RRAGD RSPH1 RXRG SACK1G SCML4 SDR9C7 SEMA4D SERPINB8 SH3TC1 SHCBP1L SHISA5 SIRPD SLC22A10 SLC25A12 SLC2A5 SLC30A3 SLC6A2 SLITRK2 SMYD1
SOFU1 SPNS3 TAF9B TCP11 TDO2 TDRD1 TECRL TESPA1 TIGD2 TLL2 TMEM156 TMEM191B TMEM225 TMEM255A TMIGD2 TMPRSS13 TNF TOPAZ1 TPPP TRADD TSKU TSPAN32 TTC9B UGT2A1 UNC5C
USP26 VN1R2 VXN WDR3 WFDC10A WFDC6 ZAP70 ZC3H11B ZC3H12D ZNF138 ZNF705D ZNF793 ZSWIM2
